Organism: Homo sapiens
Source: Harmonizome dataset Tahoe Therapeutics Tahoe 100M Perturbation Atlas
Set type: drug perturbation
Association: gene-drug perturbation associations by differential expression of gene following drug perturbation
Measurement: gene expression by RNA-seq

Increased expression (100):
EEF2, FLNB, HSP90B1, PABPC1, FAT1, HNRNPA1, EPS8, RPL3, MKI67, MYH9, MDM2, TXNRD1, ITGA6, GFPT1, GOLGA4, DSCAM, GARS1, MYOF, SLCO1B3, RPL23, TNIP1, SLC7A11, SHROOM3, PKP2, YBX3,
PRELID2, PRRC2C, SREBF2, P4HB, VEGFA, ANKRD11, SRRM2, SMAD3, EEF1A1, KMT2C, UGT1A6, TAF15, EIF4B, RPL5, NPM1, EPHA2, SETD5, RACK1, DDIT4, RFX3, RNF145, FOXO1, CANX, EIF1, OGA,
AKAP13, TAF1D, RBPJ, ARHGAP26, NCOR2, HSPA9, LRRC1, PAG1, RBCK1, AKAP9, KMT2D, CALB1, CDC42BPA, CSNK1A1, CENPF, PLAC8, TNRC18, SPTBN1, CDK19, ESYT2, KTN1, PDIA3, UBA6, LUC7L2, BAIAP2L1,
WARS1, AFDN, RAD21, PTEN, PCDHB16, GDF15, ELF3, XRN1, UBR5, HSP90AB1, ARHGEF12, MED13L, WWC1, IGF2BP2, NKTR, ZNF292, BIRC6, KIF16B, HDLBP, TBL1XR1, RBM39, TMED2, ABCC3, PIK3C2A, DYNC2I1

Decreased expression (100):
TPT1, CD55, HSP90AA1, FRMD5, HLA-B, IL1RAPL1, IFI6, RPS24, CEACAM5, RPL31, RPLP2, SERINC5, RPLP1, F3, LGR5, RPS25, MYO1E, DNAJA1, ZSWIM6, SP100, GMDS, POTEF, S100A6, RPL34, IFI27,
RPL37, CEACAM6, NPSR1, CALM1, INTS6, MCU, CATSPERB, PERP, RPL35A, RPL36A, TSPAN8, RPL27A, THSD4, XAF1, DSG2, ISG15, SPINK13, LOC102724023, IMMP2L, RPL37A, ZFP36L2, CCSER1, RPS29, S100A11, ALCAM,
ATP5F1B, RABGAP1L, HPGD, RPL38, NABP1, EMP1, RIGI, PIK3AP1, PARP14, TMBIM1, LRRC23, CCND1, PSD3, PTPRR, SLC12A2, ATP2B1, NUDT4, S100P, UBC, RPS21, RABGEF1, OSBPL8, SLC2A13, STAT1, FAF1,
RPL9, OGDH, PKM, HLA-A, DCBLD2, ATP1B1, IER3, HSPH1, EIF5B, AEBP2, PELI1, RNF217, SVIL, FOXO3, IFRD1, PTPRB, RAB11FIP1, PITPNC1, FBXO11, DSC3, ROBO2, VTI1A, DNAJB1, RPS11, RPL39

Set: Cyclosporin A_LoVo
Cyclosporin A perturbation in LoVo cell line (Tahoe Therapeutics)
